Organism: Homo sapiens
Source: Enrichr library LINCS L1000 Chem Pert
Set type: genes differentially expressed after treatment with a drug or compound
Resource: https://clue.io/

Up-regulated or higher (37):
- ACOX1 (acyl-CoA oxidase 1)
- APAF1 (apoptotic peptidase activating factor 1)
- APOOL (apolipoprotein O like)
- ATP2A3 (ATPase sarcoplasmic/endoplasmic reticulum Ca2+ transporting 3)
- BRD3OS (BRD3 opposite strand)
- CACNA2D2 (calcium voltage-gated channel auxiliary subunit alpha2delta 2)
- CCL17 (C-C motif chemokine ligand 17)
- CEP104 (centrosomal protein 104)
- CHAC1 (ChaC glutathione specific gamma-glutamylcyclotransferase 1)
- CNOT3 (CCR4-NOT transcription complex subunit 3)
- CNOT8 (CCR4-NOT transcription complex subunit 8)
- CYP2W1 (cytochrome P450 family 2 subfamily W member 1)
- DDX4 (DEAD-box helicase 4)
- GPD2 (glycerol-3-phosphate dehydrogenase 2)
- GRIN1 (glutamate ionotropic receptor NMDA type subunit 1)
- IFI44L (interferon induced protein 44 like)
- IL13RA1 (interleukin 13 receptor subunit alpha 1)
- INF2 (inverted formin 2)
- ING1 (inhibitor of growth family member 1)
- INTS9 (integrator complex subunit 9)
- KEL (Kell metallo-endopeptidase (Kell blood group))
- KLF9 (KLF transcription factor 9)
- L1CAM (L1 cell adhesion molecule)
- LINC00588 (long independently transcribed non-coding RNA 588)
- MARS1 (methionyl-tRNA synthetase 1)
- MLEC (malectin)
- NOS2 (nitric oxide synthase 2)
- NOTCH2 (notch receptor 2)
- NR0B1 (nuclear receptor subfamily 0 group B member 1)
- NR0B2 (nuclear receptor subfamily 0 group B member 2)
- PPP1R14B (protein phosphatase 1 regulatory inhibitor subunit 14B)
- QTGAL (queuosine-tRNA galactosyltransferase)
- SLC27A3 (solute carrier family 27 member 3)
- TG (thyroglobulin)
- YME1L1 (YME1 like 1 ATPase)
- ZNF79 (zinc finger protein 79)
- ZNHIT6 (zinc finger HIT-type containing 6)

Down-regulated or lower (37):
HTR3A CLDN7 BNC2 CDC45 CD81 SIGLEC8 SATB1 C2 NT5DC2 COL16A1 ENC1 EMC7 DEPDC1 NRG1 GRTP1 PHKB CREBZF RUVBL1 CLN3 PTMA CDC14B ATP2C2 ENPP1 DHDDS CUL1
CDKN2D SLC5A6 CCDC40 APOL5 AKT1 KIF14 CAPG SNX11 CHCHD7 PAFAH1B3 ERAP1 COG7

Gene list: CPC006 PC3 24H-vx-680-10.0
